AC-37-OZ52_10uM
Homo sapiens, Harmonizome dataset NIBR DRUG-seq U2OS MoA Box Gene Expression Profiles

Dose=10uM, 8-(2-Chloro-6-fluoro-3,5-dimethoxyphenyl)-N-(5-((4-ethylpiperazin-1-yl)methyl)pyridin-2-yl)quinoxaline-5-carboxamide, FGFR3 gene inhibitor targeting FGFR3 (Novartis, 44513533)

Link: https://pubchem.ncbi.nlm.nih.gov/compound/44513533
Set type: drug perturbation
Association: gene-drug perturbation associations by differential expression of gene following drug perturbation
Measurement: gene expression by RNA-seq

Increased expression (191):
FTL, FTH1, SQSTM1, DDIT4, BEST1, NPC2, RPL19, EEF1D, BLVRB, RACK1, RPL37, ITM2C, CEBPB, NUPR1, FDPS, TMSB10, GDF15, CSTB, TRIB3, SUN3, PHGDH, RPL7A, ATF4, RPLP2, FDFT1,
HMOX1, ID3, NNMT, UPP1, RPL13A, RPL9, EIF1, RSL24D1, ESRP1, SCD, EIF4EBP1, CTSL, SLC3A2, AVPI1, UBA52, SLC1A5, RPL26, DDIT3, RPL12, RPL28, RPS24, NOP53, CEBPD, SOD2, FGF21,
RPL32, PFDN5, SSC4D, CSTA, EIF3K, RPL23, RPS27A, NBEAL1, TIMP1, RPS15, GRN, SAT2, NQO1, RPL27A, RPL3, RPLP1, RPL31, RPS17, FAU, CASP4, GPNMB, ID1, VAT1, MAF, RPL38,
DMKN, EGFL7, IGFL2, SLC25A6, FKBP9, RPS19, LAMA1, GSTP1, BEX2, RPS8, PCK2, RPL15, SNAPC1, IFI30, AKR1A1, RPS25, UBC, ATP6V0B, RPS27, SRI, DHRS3, SCG5, CCND2, EIF3D, RPS11,
RPL35, CD63, OSCAR, MTHFD2, SLC7A11, PRDX5, ACD, CDPF1, MT2A, SFTPA2, RPL41, ERGIC3, RPS2, RPS13, MYL12B, C1S, CUTA, RPS21, OLR1, RPS6, SERF2, AIMP2, ARHGEF2, RPL4, RPL36,
IRF2BP2, RPS12, HS1BP3, MT1E, SESN2, C3, ERP29, SAA2, SLPI, RPL10A, RPS3A, PLAC8, DCDC2C, ASS1, MRPL13, FASN, EEF1B2, CHAC1, PTP4A3, TMEM97, CCL3, VEGFB, EIF3L, TRIML2, POLR1D,
CTSD, NME1-NME2, RPS18, RPL5, ACSS2, COX6B1, RPL22, KLHDC7B, COX5B, RPS4X, GNPDA1, PSME1, INHBE, RPL6, COPRS, LRRC75A, SLC25A3, MGST3, RPS9, GPX4, RPS23, TXNRD1, MMP3, TKT, RNASEK,
RPL35A, SPATA12, GABARAP, ZNF780A, SOAT2, COX4I1, SNRPD2, RAB32, INSIG1, MVD, TSC22D3, LRP10, CREBRF, AMIGO2, RPL34, TNNI3

Decreased expression (144):
- COTL1 (coactosin like F-actin binding protein 1)
- MYL6 (myosin light chain 6)
- CPA4 (carboxypeptidase A4)
- RXYLT1 (ribitol xylosyltransferase 1)
- KRT75 (keratin 75)
- RPL11 (ribosomal protein L11)
- KRTAP2-3 (keratin associated protein 2-3)
- TPM1 (tropomyosin 1)
- TUBB4B (tubulin beta 4B class IVb)
- MAGED1 (MAGE family member D1)
- JPT1 (Jupiter microtubule associated homolog 1)
- RRM2 (ribonucleotide reductase regulatory subunit M2)
- TUBB (tubulin beta class I)
- NFKBIA (NFKB inhibitor alpha)
- MCM3 (minichromosome maintenance complex component 3)
- CRABP2 (cellular retinoic acid binding protein 2)
- PFDN1 (prefoldin subunit 1)
- TUBG1 (tubulin gamma 1)
- MRPL14 (mitochondrial ribosomal protein L14)
- JUN (Jun proto-oncogene, AP-1 transcription factor subunit)
- XRCC6 (X-ray repair cross complementing 6)
- THY1 (Thy-1 cell surface antigen)
- BIRC5 (baculoviral IAP repeat containing 5)
- MAB21L4 (mab-21 like 4)
- KPNB1 (karyopherin subunit beta 1)
- PDLIM1 (PDZ and LIM domain 1)
- CALB2 (calbindin 2)
- FEN1 (flap structure-specific endonuclease 1)
- POLA2 (DNA polymerase alpha 2, accessory subunit)
- CMTM3 (CKLF like MARVEL transmembrane domain containing 3)
- CCT7 (chaperonin containing TCP1 subunit 7)
- BMP4 (bone morphogenetic protein 4)
- NES (nestin)
- SDF2L1 (stromal cell derived factor 2 like 1)
- UBE2C (ubiquitin conjugating enzyme E2 C)
- GLS2 (glutaminase 2)
- TOR1B (torsin family 1 member B)
- KIF5B (kinesin family member 5B)
- LRRC37B (leucine rich repeat containing 37B)
- MELK (maternal embryonic leucine zipper kinase)
- CCNE1 (cyclin E1)
- HNRNPD (heterogeneous nuclear ribonucleoprotein D)
- GNB1 (G protein subunit beta 1)
- CDCA5 (cell division cycle associated 5)
- MOB3B (MOB kinase activator 3B)
- ANXA6 (annexin A6)
- DNMT1 (DNA methyltransferase 1)
- TPI1 (triosephosphate isomerase 1)
- TACC3 (transforming acidic coiled-coil containing protein 3)
- TUBA1B (tubulin alpha 1b)
- SAV1 (salvador family WW domain containing protein 1)
- DTYMK (deoxythymidylate kinase)
- ARL4C (ARF like GTPase 4C)
- PPDPF (pancreatic progenitor cell differentiation and proliferation factor)
- FANCA (FA complementation group A)
- KDM1A (lysine demethylase 1A)
- SRSF2 (serine and arginine rich splicing factor 2)
- CENPM (centromere protein M)
- MTCH1 (mitochondrial carrier 1)
- L1CAM (L1 cell adhesion molecule)
- TFDP1 (transcription factor Dp-1)
- PXDN (peroxidasin)
- AP2S1 (adaptor related protein complex 2 subunit sigma 1)
- TGFBI (transforming growth factor beta induced)
- CDC6 (cell division cycle 6)
- VPS72 (vacuolar protein sorting 72 homolog)
- LOC112694756 (uncharaterized LOC112694756)
- HRNR (hornerin)
- TRIP13 (thyroid hormone receptor interactor 13)
- FRMD5 (FERM domain containing 5)
- CLDN4 (claudin 4)
- AHSA1 (activator of HSP90 ATPase activity 1)
- PLEKHG3 (pleckstrin homology and RhoGEF domain containing G3)
- KRT14 (keratin 14)
- NF2 (NF2, moesin-ezrin-radixin like (MERLIN) tumor suppressor)
- PSMD2 (proteasome 26S subunit ubiquitin receptor, non-ATPase 2)
- MCM7 (minichromosome maintenance complex component 7)
- NAP1L4 (nucleosome assembly protein 1 like 4)
- COL1A1 (collagen type I alpha 1 chain)
- ESPL1 (extra spindle pole bodies like 1, separase)
- MCM5 (minichromosome maintenance complex component 5)
- POP7 (POP7 ribonuclease P/MRP subunit)
- CXCL14 (C-X-C motif chemokine ligand 14)
- BOP1 (BOP1 ribosomal biogenesis factor)
- SLBP (stem-loop histone mRNA binding protein)
- RBPJ (recombination signal binding protein for immunoglobulin kappa J region)
- HNRNPA2B1 (heterogeneous nuclear ribonucleoprotein A2/B1)
- SDC1 (syndecan 1)
- CCND3 (cyclin D3)
- CDC20 (cell division cycle 20)
- EEF1A2 (eukaryotic translation elongation factor 1 alpha 2)
- PRPF19 (pre-mRNA processing factor 19)
- HNRNPAB (heterogeneous nuclear ribonucleoprotein A/B)
- EIF2S1 (eukaryotic translation initiation factor 2 subunit alpha)
- DHRS2 (dehydrogenase/reductase 2)
- REXO2 (RNA exonuclease 2)
- MTHFD1 (methylenetetrahydrofolate dehydrogenase, cyclohydrolase and formyltetrahydrofolate synthetase 1)
- MCAM (melanoma cell adhesion molecule)
- KIF2C (kinesin family member 2C)
- CSE1L (chromosome segregation 1 like)
- LSP1 (lymphocyte specific protein 1)
- CNN1 (calponin 1)
- SLC12A7 (solute carrier family 12 member 7)
- CNPY4 (canopy FGF signaling regulator 4)
- ELAC2 (elaC ribonuclease Z 2)
- AURKA (aurora kinase A)
- CBX1 (chromobox 1)
- SUMO2 (small ubiquitin like modifier 2)
- RTCB (RNA 2',3'-cyclic phosphate and 5'-OH ligase)
- PKM (pyruvate kinase M1/2)
- NDUFAF8 (NADH:ubiquinone oxidoreductase complex assembly factor 8)
- BRF2 (BRF2 general transcription factor IIIB subunit)
- DPYSL3 (dihydropyrimidinase like 3)
- TGM2 (transglutaminase 2)
- GFM2 (GTP dependent ribosome recycling factor mitochondrial GFM2)
- PRR5L (proline rich 5 like)
- ZCCHC17 (zinc finger CCHC-type containing 17)
- DHX9 (DExH-box helicase 9)
- APOLD1 (apolipoprotein L domain containing 1)
- MAPRE1 (microtubule associated protein RP/EB family member 1)
- DNAJC5 (DnaJ heat shock protein family (Hsp40) member C5)
- PLK2 (polo like kinase 2)
- KRT80 (keratin 80)
- RNF11 (ring finger protein 11)
- TK1 (thymidine kinase 1)
- SMG9 (SMG9 nonsense mediated mRNA decay factor)
- RANBP1 (RAN binding protein 1)
- UBA1 (ubiquitin like modifier activating enzyme 1)
- PMEPA1 (prostate transmembrane protein, androgen induced 1)
- AP2M1 (adaptor related protein complex 2 subunit mu 1)
- ATOX1 (antioxidant 1 copper chaperone)
- NUDT15 (nudix hydrolase 15)
- GINS4 (GINS complex subunit 4)
- NUP62 (nucleoporin 62)
- SIVA1 (SIVA1 apoptosis inducing factor)
- FUS (FUS DNA/RNA binding protein)
- HACD3 (3-hydroxyacyl-CoA dehydratase 3)
- SMARCA4 (SWI/SNF related BAF chromatin remodeling complex subunit ATPase 4)
- DNAJC9 (DnaJ heat shock protein family (Hsp40) member C9)
- AKAP8 (A-kinase anchoring protein 8)
- USP5 (ubiquitin specific peptidase 5)
- AURKB (aurora kinase B)
- EZR (ezrin)
- MAP1B (microtubule associated protein 1B)
